Organism: Homo sapiens
Source: CM4AI KOLF21J CRISPRi Gene Perturbation Atlas, Harmonizome

Up-regulated genes (310):
NYAP1, MBTD1, SAXO5, NR1D1, SMIM36, CARD9, LTB, KHDRBS3, PDE6C, TTF2, SNRNP27, KCNG2, NIPSNAP3B, ADGRB1, IGFL4, L2HGDH, FAM240A, PFKFB4, CFAP73, DNAI3, EMILIN3, PRRT1B, PRRT4, PLXDC2, PAQR9,
ADGRG3, CEP57L1, PSPN, CRBN, SLC39A10, EMSY, GAD1, MIXL1, TIMM8A, SPDYE2B, SIK1, USH1G, STPG4, GRIN1, SCN2B, KREMEN2, MPZL2, COL8A1, GRHL1, KCTD19, KAT5, LURAP1L, LIF, SPATA12, TMEM17,
RUNDC3A, LRRC37A, DST, SRP68, SAT1, TFAP2E, IL40, STARD5, COL28A1, CX3CR1, OR2B6, BHLHE41, SYBU, C1orf202, SPINK2, MYRFL, TRIM66, TAFA1, SH2D3C, IGFBP3, PTPN18, DCHS1, GRM2, FOXD1, SNAP23,
PNCK, CD247, HYKK, TMEM126B, CHCT1, TPX2, SEMA4F, TTLL7, LRP10, SLC26A8, THPO, RUMY3, AGBL4, MYT1, SYNJ2, WNT5B, TYMP, ZNF319, ZNF233, RPH3A, GRM1, MT1M, TMEM132D, FUCA1, TNMD,
SPEF2, IGLL1, INSC, H3C10, FPR3, NEK7, CASKIN2, MS4A15, NDNF, CDH18, BAAT, CLNK, RNF222, ACTN2, NOL4, SLC31A2, ADGRA1, H4C13, ZNF165, CFAP126, OR6A2, HYAL1, COX6A2, BLVRB, ACSM3,
TMEM70, FAM229A, MAGED1, OAF, KIF23, TIFA, DRC4, GTF2A1L, MYO5C, DACT3, CYRIA, PLEKHA2, LHCGR, RRBP1, CPN1, IPO13, KLK8, EPOP, P2RX2, ZDHHC2, HLA-DMB, PROB1, ZNF879, ZNF284, CCDC32,
ZNF502, RAD17, H2BC10, TMEM102, KCNC3, THAP2, WHAMM, GRIN3A, JRK, ALPK2, ADRA2A, RGPD6, POM121L2, CRYGN, MMRN2, PLB1, HJV, AUH, RMP64, SEC24D, ECT2L, ARHGAP30, SYTL3, GPR35, CYB5R1,
MANSC4, BEGAIN, LHX8, NDRG1, RASEF, CA4, PRADC1, SUSD2, PRX, CLIC2, STAT5A, IGSF6, RHO, MRAP, RASGRF1, ZSCAN31, LRRC14B, ZFP69, MPDZ, ALOX12B, ARHGEF16, LRRC55, POMC, NRG2, FAM110C,
GLIS1, C2CD4B, STYX, ZZZ3, RNPEPL1, PIK3IP1, SLC25A48, C2orf80, ZNF365, HRK, MYZAP, ANKRD61, SLC9C2, F2RL2, NKX3-1, ANKFN1, PLEKHH3, MYH15, NT5E, OPTC, TMEM243, GABRA1, MRO, TRIM68, DNAAF9,
FBP1, FOS, PCDHA1, COMMD8, FTCD, ACY1, ENPP1, CFAP144, GREP1, LOXHD1, TMEM150C, SH2D4A, SLC5A12, DNAJC15, CYP4Z1, ADAMTS5, FAM178B, GADL1, PPP1R3D, GTF2IRD2B, FIBCD1, FAM161A, TAF9B, MARCHF9, UBXN8,
PCDHGA12, TECTA, NLRP10, SLC5A4, RHOJ, CDK5RAP2, PRPF31, ABHD15, DMD, INTS8, PRR19, GBGT1, BCL3, GFOD1, PZP, TMEM176A, SACK1A, BSPRY, ACHE, DUSP15, ABLIM1, STAR, COLEC11, SLIT1, IL23A,
SCMH1, IAPP, PXDC1, DIRAS1, CORO6, ADAMTSL5, JAG2, SDCBP2, CHST7, TMPRSS9, TMEM45B, YTHDF2, NUDT17, MANEAL, SUSD4, H2BC1, HMX2, MCOLN3, CHRND, ALOX15B, BOLA2B, ADAP2, HPGD, FAM53A, ZNF547,
TRIM60, ANKRD42, HSF2BP, MGARP, S1PR2, CCDC74B, KXD1, MPPED1, SSUH2, CFAP61

Silenced gene: DDX47
